CPC006 PL21 6H-mln2238-10.0
Homo sapiens, Enrichr library LINCS L1000 Chem Pert

Set type: genes differentially expressed after treatment with a drug or compound
Resource: https://clue.io/

Up-regulated or higher (115):
AAK1, ADCYAP1, ADH5, ALG8, AMT, AMZ2, ANKRA2, ANXA2P1, ANXA2P2, AP2S1, AP3S2, APEH, ARHGEF3, ASPH, ASRGL1, ATG4B, ATP1B1, ATP6V1E1, ATP6V1F, ATP9B, AURKA, BRD3OS, BSPRY, C11ORF48, C1QA,
C2CD2L, CAND1, CAPRIN1, CASD1, CASP1, CCDC91, CCL25, CDHR1, CDK16, CENPC, CEP104, CFH, CLDN7, CLEC16A, CLIP1, CNOT3, COL11A2, DCTD, DDX28, DICER1, DKC1, DMAC2, DMWD, DNTTIP2, DTL,
EIF4B, ELF5, EPHA3, EPOR, ERLIN1, ESR1, FBXO9, FNBP1, FOXC2, GPC1, GRID2, H3C11, HEY1, HLF, HNF4G, HSP90B1, HSPG2, HSPH1, HUS1, IFI44L, IGHM, KLHL35, KXD1, LAMA4, LDLRAP1,
LGALS4, LSM14A, MARS1, MELK, MMP1, MVB12B, MVP, NPFFR1, NPY, NR0B2, NR2E3, NREP, NRG1, NRXN3, NTRK2, OGFOD2, OR2W1, PHGDH, PIP4K2C, POLG2, PTK2B, PTPRC, PTPRJ, PVR, PXDC1,
RFC2, RITA1, SLC19A4P, SLC27A3, SMC1A, ST18, STX1A, TBKBP1, TCP11L1, TMEM258, UBE2C, UBE3B, WASHC3, WT1, ZNF586

Down-regulated or lower (85):
- ABCG1 (ATP binding cassette subfamily G member 1)
- ACKR4 (atypical chemokine receptor 4)
- AIMP2 (aminoacyl tRNA synthetase complex interacting multifunctional protein 2)
- ANXA11 (annexin A11)
- AP1M2 (adaptor related protein complex 1 subunit mu 2)
- APOC4 (apolipoprotein C4)
- ARB2A (ARB2 cotranscriptional regulator A)
- ARHGAP33 (Rho GTPase activating protein 33)
- ASB4 (ankyrin repeat and SOCS box containing 4)
- ASGR2 (asialoglycoprotein receptor 2)
- BRCA2 (BRCA2 DNA repair associated)
- C11orf71 (chromosome 11 open reading frame 71)
- CACNB1 (calcium voltage-gated channel auxiliary subunit beta 1)
- CACNB2 (calcium voltage-gated channel auxiliary subunit beta 2)
- CALM1 (calmodulin 1)
- CAPG (capping actin protein, gelsolin like)
- CCL11 (C-C motif chemokine ligand 11)
- CCNA1 (cyclin A1)
- CD68 (CD68 molecule)
- CDC45 (cell division cycle 45)
- CDK19 (cyclin dependent kinase 19)
- CDK2 (cyclin dependent kinase 2)
- CDS2 (CDP-diacylglycerol synthase 2)
- CEMP1 (cementum protein 1)
- CEP164 (centrosomal protein 164)
- CLASP2 (cytoplasmic linker associated protein 2)
- CLTB (clathrin light chain B)
- CTAG2 (cancer/testis antigen 2)
- CTNNA1 (catenin alpha 1)
- DDR1 (discoidin domain receptor tyrosine kinase 1)
- DHX15 (DEAH-box helicase 15)
- DNAJC16 (DnaJ heat shock protein family (Hsp40) member C16)
- DNAJC9 (DnaJ heat shock protein family (Hsp40) member C9)
- DRAM1 (DNA damage regulated autophagy modulator 1)
- DUSP7 (dual specificity phosphatase 7)
- EFNA4 (ephrin A4)
- EHBP1 (EH domain binding protein 1)
- ELF4 (E74 like ETS transcription factor 4)
- ELK1 (ETS transcription factor ELK1)
- ELP4 (elongator acetyltransferase complex subunit 4)
- ENDOU (endonuclease, poly(U) specific)
- ENPP4 (ectonucleotide pyrophosphatase/phosphodiesterase 4)
- EPB41L2 (erythrocyte membrane protein band 4.1 like 2)
- ERG28 (ergosterol biosynthesis 28 homolog)
- EYA2 (EYA transcriptional coactivator and phosphatase 2)
- FAU (FAU ubiquitin like and ribosomal protein S30 fusion)
- FKBP1A (FKBP prolyl isomerase 1A)
- FRS2 (fibroblast growth factor receptor substrate 2)
- FTSJ1 (FtsJ RNA 2'-O-methyltransferase 1)
- GALR3 (galanin receptor 3)
- GATA3 (GATA binding protein 3)
- GBE1 (1,4-alpha-glucan branching enzyme 1)
- GCAT (glycine C-acetyltransferase)
- GPR88 (G protein-coupled receptor 88)
- HS3ST1 (heparan sulfate-glucosamine 3-sulfotransferase 1)
- HTR3A (5-hydroxytryptamine receptor 3A)
- HTR5A (5-hydroxytryptamine receptor 5A)
- JPT2 (Jupiter microtubule associated homolog 2)
- KAZN (kazrin, periplakin interacting protein)
- KBTBD11 (kelch repeat and BTB domain containing 11)
- KDSR (3-ketodihydrosphingosine reductase)
- LHX1 (LIM homeobox 1)
- MSH6 (mutS homolog 6)
- NR5A2 (nuclear receptor subfamily 5 group A member 2)
- NRAS (NRAS proto-oncogene, GTPase)
- NRF1 (nuclear respiratory factor 1)
- PIK3C3 (phosphatidylinositol 3-kinase catalytic subunit type 3)
- PLPP1 (phospholipid phosphatase 1)
- PLS1 (plastin 1)
- PRCP (prolylcarboxypeptidase)
- RAB27A (RAB27A, member RAS oncogene family)
- RLBP1 (retinaldehyde binding protein 1)
- RNPS1 (RNA binding protein with serine rich domain 1)
- SHC1 (SHC adaptor protein 1)
- SKIC2 (SKI2 subunit of superkiller complex)
- SMARCC1 (SWI/SNF related BAF chromatin remodeling complex subunit C1)
- SYNE2 (spectrin repeat containing nuclear envelope protein 2)
- TBC1D31 (TBC1 domain family member 31)
- TMEM255A (transmembrane protein 255A)
- USP22 (ubiquitin specific peptidase 22)
- WHRN (whirlin)
- WSB1 (WD repeat and SOCS box containing 1)
- ZNF329 (zinc finger protein 329)
- ZNF451 (zinc finger protein 451)
- ZNF821 (zinc finger protein 821)
